Organism: Homo sapiens
Source: Harmonizome dataset Tahoe Therapeutics Tahoe 100M Perturbation Atlas
Set type: drug perturbation
Association: gene-drug perturbation associations by differential expression of gene following drug perturbation
Measurement: gene expression by RNA-seq

Increased expression (100):
- SQSTM1 (sequestosome 1)
- HSP90AB1 (heat shock protein 90 alpha family class B member 1)
- AKAP12 (A-kinase anchoring protein 12)
- GNGT1 (G protein subunit gamma transducin 1)
- TUSC3 (tumor suppressor candidate 3)
- ZFP36L1 (ZFP36 like 1 zinc finger CCCH-type)
- DLGAP3 (DLG associated protein 3)
- MAP1B (microtubule associated protein 1B)
- SPTAN1 (spectrin alpha, non-erythrocytic 1)
- BHLHE40 (basic helix-loop-helix family member e40)
- MLLT11 (MLLT11 transcription factor 7 cofactor)
- PSMD11 (proteasome 26S subunit, non-ATPase 11)
- DST (dystonin)
- GBE1 (1,4-alpha-glucan branching enzyme 1)
- ABCA1 (ATP binding cassette subfamily A member 1)
- SPTBN1 (spectrin beta, non-erythrocytic 1)
- MYH9 (myosin heavy chain 9)
- NFE2L1 (NFE2 like bZIP transcription factor 1)
- HSP90AA1 (heat shock protein 90 alpha family class A member 1)
- UBR3 (ubiquitin protein ligase E3 component n-recognin 3)
- HECW1 (HECT, C2 and WW domain containing E3 ubiquitin protein ligase 1)
- UBXN4 (UBX domain protein 4)
- CTSB (cathepsin B)
- SFTPA2 (surfactant protein A2)
- KIF21A (kinesin family member 21A)
- TRIO (trio Rho guanine nucleotide exchange factor)
- SNX29 (sorting nexin 29)
- DYNC1H1 (dynein cytoplasmic 1 heavy chain 1)
- ZFAND5 (zinc finger AN1-type containing 5)
- NIBAN1 (niban apoptosis regulator 1)
- CLIP1 (CAP-Gly domain containing linker protein 1)
- CEP290 (centrosomal protein 290)
- PSMD14 (proteasome 26S subunit, non-ATPase 14)
- DYNC1I1 (dynein cytoplasmic 1 intermediate chain 1)
- IGFN1 (immunoglobulin like and fibronectin type III domain containing 1)
- TNKS (tankyrase)
- ASPH (aspartate beta-hydroxylase)
- FTL (ferritin light chain)
- TAPBP (TAP binding protein)
- METAP1 (methionyl aminopeptidase 1)
- SRGN (serglycin)
- FAM219A (family with sequence similarity 219 member A)
- MSN (moesin)
- PSME4 (proteasome activator subunit 4)
- ABHD3 (abhydrolase domain containing 3, phospholipase)
- CALCOCO2 (calcium binding and coiled-coil domain 2)
- UCHL1 (ubiquitin C-terminal hydrolase L1)
- ECPAS (Ecm29 proteasome adaptor and scaffold)
- TNIP1 (TNFAIP3 interacting protein 1)
- UBQLN1 (ubiquilin 1)
- ANXA1 (annexin A1)
- PCYT1A (phosphate cytidylyltransferase 1A, choline)
- CNBP (CCHC-type zinc finger nucleic acid binding protein)
- DSCAM (DS cell adhesion molecule)
- EIF2AK1 (eukaryotic translation initiation factor 2 alpha kinase 1)
- RND3 (Rho family GTPase 3)
- VCP (valosin containing protein)
- RAD23B (RAD23 nucleotide excision repair protein B)
- KIF1B (kinesin family member 1B)
- ARPP19 (cAMP regulated phosphoprotein 19)
- GABPB2 (GA binding protein transcription factor subunit beta 2)
- TXNRD1 (thioredoxin reductase 1)
- PSMD1 (proteasome 26S subunit, non-ATPase 1)
- CLU (clusterin)
- PSMD2 (proteasome 26S subunit ubiquitin receptor, non-ATPase 2)
- HUWE1 (HECT, UBA and WWE domain containing E3 ubiquitin protein ligase 1)
- GIGYF2 (GRB10 interacting GYF protein 2)
- AP2B1 (adaptor related protein complex 2 subunit beta 1)
- TPM3 (tropomyosin 3)
- SLMAP (sarcolemma associated protein)
- NFASC (neurofascin)
- HSPA8 (heat shock protein family A (Hsp70) member 8)
- UBR4 (ubiquitin protein ligase E3 component n-recognin 4)
- KIAA1217 (KIAA1217)
- SUPT6H (SPT6 homolog, histone chaperone and transcription elongation factor)
- VMP1 (vacuole membrane protein 1)
- NCKAP1 (NCK associated protein 1)
- IFIT2 (interferon induced protein with tetratricopeptide repeats 2)
- NMT1 (N-myristoyltransferase 1)
- SPART (spartin)
- PPP1R15A (protein phosphatase 1 regulatory subunit 15A)
- MACF1 (microtubule actin crosslinking factor 1)
- HSPA9 (heat shock protein family A (Hsp70) member 9)
- RABEP1 (rabaptin, RAB GTPase binding effector protein 1)
- CAMSAP1 (calmodulin regulated spectrin associated protein 1)
- SLC7A11 (solute carrier family 7 member 11)
- USP9Y (ubiquitin specific peptidase 9 Y-linked)
- SOD2 (superoxide dismutase 2)
- PIR (pirin)
- SYT12 (synaptotagmin 12)
- DNAJC2 (DnaJ heat shock protein family (Hsp40) member C2)
- MORC3 (MORC family CW-type zinc finger 3)
- DNTTIP2 (deoxynucleotidyltransferase terminal interacting protein 2)
- ATP6V1A (ATPase H+ transporting V1 subunit A)
- RANBP2 (RAN binding protein 2)
- BNIP3L (BCL2 interacting protein 3 like)
- CHD1 (chromodomain helicase DNA binding protein 1)
- GLS2 (glutaminase 2)
- NXPE3 (neurexophilin and PC-esterase domain family member 3)
- ZKSCAN1 (zinc finger with KRAB and SCAN domains 1)

Decreased expression (100):
SPARC VIM TMSB10 GAPDH DCBLD2 HSPA5 MT2A NAV1 LOX S100A10 POTEF PLAT COL5A2 HSP90B1 DLG1 COL8A1 SUCNR1 FNDC3B CACNA2D3 COL1A2 TAGLN2 KCNQ5 FBN1 S100A6 FBXL7
PRELID2 SLC38A1 MEIS2 PKM THBS2 ANXA2 CDH13 HIVEP3 TFPI NDRG1 AUTS2 LMNA CCND1 HLA-C MX2 IFITM3 ACTG1 NHS PTMA IFITM1 PODXL PSD3 SIPA1L3 BMPR2 MARCKS
SMYD3 MYOF HLA-B P4HB DCLK2 LOXL2 GNAS FTH1 DPYSL3 TPM1 SP3 RNF213 CUX1 RRBP1 TPT1 MYADM COL5A1 ADAMTS6 STAT1 LOC112694756 RUNX1 DKK1 LGALS1 MSI2 GNB4
KIFAP3 FRMD4A S100A4 SMC4 HS3ST3A1 CDH2 PARD3 CAVIN1 DPYSL2 RPS24 ZNF207 ERO1A RBMS3 TEAD1 ANKIB1 VDAC1 CRIM1 OGA ITGB1 SLC8A1 RPL28 PTPN14 DIRAS3 GLIS3 LRRFIP1

Gene set: Ixazomib citrate_A-172
Ixazomib citrate perturbation in A-172 cell line (Tahoe Therapeutics)
